CRCGN017_MCF10A.WT.HP_24H:C04
Homo sapiens, Harmonizome dataset Carcinogenome Chemical Perturbation Carcinogenicity Signatures

leflunomide 100.0 um perturbation at 24 h in MCF10A.WT.HP (Carcinogenome)

Set type: small molecule perturbation
Association: gene-small molecule perturbation associations by differential expression of gene following small molecule perturbation
Measurement: gene expression by L1000 assay

Increased expression (67):
STX1A, EGR1, HMGA2, DHRS2, SERPINE1, WIF1, PPARG, FKBP14, ANO1, ACAA1, SNAP25, PTGS2, FOSL1, EGR3, NT5E, ADO, PNKP, POLD4, CHIC2, FHL2, SLC20A1, DUSP6, BCL10, MAP4K4, TRIB1,
CEP170, INPP1, EAPP, ITGA2, STEAP1B, PHC2, CAMK2N1, CSGALNACT2, LIF, NRIP1, HJURP, FZD7, PLS1, IL1B, FOS, CAB39, KBTBD2, IER3, SPRY2, KIF14, LAMC2, TIPARP, ZFP36, RAI14, BCAR3,
GNA15, ITPRID2, OSMR, DRAP1, ALDH1A3, CDCP1, TFB1M, TRIOBP, LAMB1, EPHA2, CEMIP2, GLRX, ABL1, SMAD3, SDC4, SPRY4, SOWAHC

Decreased expression (86):
CD81, SLC2A6, SKIC8, PRR15L, CDPF1, CREG1, ATF5, FAIM, MSMO1, TUBA4A, SOAT2, G3BP1, POLR2I, PFN1, NDUFA9, HSD17B10, SNCA, GADD45B, PCCB, TRPM2, HSPB2, AMDHD2, DNAJB1, NUSAP1, BAD,
CIRBP, HSPB1, BCL2L10, CIAPIN1, LSM14B, PARD6A, MATN4, NOTCH1, RAB1B, COXFA4L2, EVX1, DBH, ABCA3, PSMB8, KCNQ1, FUT2, APBB1IP, SGK1, NME5, CEBPA, CLBA1, SLC5A6, CDKN1B, TMEM9B, RALGDS,
TSC22D3, FABP3, PRCP, SCARB1, NFIL3, MVK, DDX49, ZDHHC6, LGALS7B, MYNN, GADD45G, FADS2, CRYBB1, ADGRB1, CGRRF1, TMCO1, TIMM44, TUBA4B, MVP, ARHGEF17, BIRC7, TCEA2, ZNF268, WASHC4, COX7A2L,
ATRIP, TMEM109, WNT4, CYB5R1, ZNF787, BLVRB, CERS4, WDR45B, SLC6A7, ZNF35, MVD
